ERLIN1
Homo sapiens, Harmonizome dataset CM4AI KOLF21J CRISPRi Gene Perturbation Atlas

ER lipid raft associated 1.  (NCBI Entrez Gene Database, 10613)

Set type: gene perturbation
Association: gene-gene perturbation associations by differential expression of gene A following perturbation of gene B
Measurement: gene expression by RNA-seq

Increased expression (209):
SULT2A1, MORC1, SAMD11, ADGRF5, ANKRD55, FOSB, CFAP61, SPDYE17, SCN10A, PPP1R14D, IRF5, ECEL1, APOBEC3F, GPX5, ALDH1A1, ZC2HC1B, TIAM2, LPA, PSTPIP1, GIMAP4, BIRC3, ADAD2, HAS1, LKAAEAR1, SLC30A4,
DCST1, CYP2E1, GFRA3, SSTR1, TM4SF20, TSSK1B, UCP3, PLCH2, ASB12, ANKRD30A, C3orf22, STK4, OR2T8, MPO, BHMT2, LRRC63, LRRIQ1, SHE, DHX32, KCNE1, CPLX4, PODN, PARP10, LCN10, LCN12,
PRG2, TMEM219, OC90, OR4D9, SPINK2, LOC124909439, SMPX, RTL1, ZNF705D, GATA1, TUBA4A, CNTN6, LTB, GPR85, LMNTD1, PDS5A, PROP1, C1orf232, ZNF593OS, CFAP73, UBE2L5, GARIN6, TEKTIP1, CIROP, SELENOS,
SASH3, UTS2, PGLYRP2, TLE6, COX7A1, ATP13A5, OR2A25, NTRK2, ABCC3, SLC6A7, IZUMO3, TNFRSF14, HPRT1, CCR6, TACR2, OPLAH, C1QTNF8, TPTE, NUP205, ANXA10, VMA21, PIK3CD, LRRTM2, CORIN, GRK1,
RAB40AL, C8orf89, FBXO40, EGR3, KLK7, PRPH, ZC3H11D, HLA-DQA1, CRYBA1, SIAH3, DHH, AQP8, CYP2A6, TIGD4, SPINK9, CD5L, NPBWR1, EMP1, C22orf42, VWA7, RBM20, SCNN1B, ARHGAP40, GBX1, ZBTB7C,
SFTA2, SYT5, GOLGA8J, GOLGA8R, CFH, NLRP14, IL21, SERPINB8, GDPD3, GPR62, CTSS, OR4D1, LHX2, SEL1L2, MOBP, C1orf105, RTN1, PHOX2A, CHFR, IL4R, ABCG8, SLA2, TSKS, PCDHGB5, VAX2,
TTC36, ALLC, APOL6, ADAM12, KCNH3, LPAR5, NUTM2A, ARMCX4, GALNT15, DNAH8, KCNK4, EXTL1, CD8A, MMP3, TAS2R46, NAT16, POPDC2, OPRK1, EFCAB3, GGN, COMMD9, SMG7, ZNF415, YARS1, SFPQ,
CORO2A, C17orf78, CFL1, GPRIN3, VRTN, GLRA1, TNFRSF13C, TAX1BP3, SERP2, PSAT1, FBXW10, PAMR1, ILK, DENND6B, MIER3, APEX1, NECTIN2, SLC16A7, WDR48, XIRP2, PTGES2, GABRB3, C1orf198, SKP1, KAT7,
LHFPL4, MAMDC2, ONECUT2, ZIC3, POT1, PRPSAP2, FHOD3, TSPYL5, SH2D2A

Decreased expression (81):
- PRKAR2A (protein kinase cAMP-dependent type II regulatory subunit alpha)
- POLR2J2 (RNA polymerase II subunit J2)
- NPIPB12 (nuclear pore complex interacting protein family member B12)
- RIBC2 (RIB43A domain with coiled-coils 2)
- DRC3 (dynein regulatory complex subunit 3)
- ATP6V1G2 (ATPase H+ transporting V1 subunit G2)
- GRHL3 (grainyhead like transcription factor 3)
- RP1L1 (RP1 like 1)
- CPNE3 (copine 3)
- RGS7BP (regulator of G protein signaling 7 binding protein)
- GPR20 (G protein-coupled receptor 20)
- MAGEA4 (MAGE family member A4)
- BACH1 (BTB domain and CNC homolog 1)
- CHRNB3 (cholinergic receptor nicotinic beta 3 subunit)
- ST8SIA4 (ST8 alpha-N-acetyl-neuraminide alpha-2,8-sialyltransferase 4)
- GRM2 (glutamate metabotropic receptor 2)
- RRN3 (RNA polymerase I transcription factor RRN3)
- GUCA1B (guanylate cyclase activator 1B)
- PTPRO (protein tyrosine phosphatase receptor type O)
- GPAT4 (glycerol-3-phosphate acyltransferase 4)
- APOBEC3G (apolipoprotein B mRNA editing enzyme catalytic subunit 3G)
- ATG3 (autophagy related 3)
- IRF2-DT (IRF2 divergent transcript)
- LMTK1 (lemur tail kinase 1)
- NPIPB6 (nuclear pore complex interacting protein family member B6)
- RBM48 (RNA binding motif protein 48)
- TFEB (transcription factor EB)
- CYP2F1 (cytochrome P450 family 2 subfamily F member 1)
- IRF7 (interferon regulatory factor 7)
- NPR2 (natriuretic peptide receptor 2)
- PITX3 (paired like homeodomain 3)
- WNK4 (WNK lysine deficient protein kinase 4)
- TRDMT1 (tRNA aspartic acid methyltransferase 1)
- GLRB (glycine receptor beta)
- PTH2R (parathyroid hormone 2 receptor)
- SLCO2A1 (solute carrier organic anion transporter family member 2A1)
- NOP56 (NOP56 ribonucleoprotein)
- DAND5 (DAN domain BMP antagonist family member 5)
- ALAD (aminolevulinate dehydratase)
- TNR (tenascin R)
- CYP2J2 (cytochrome P450 family 2 subfamily J member 2)
- FERMT3 (FERM domain containing kindlin 3)
- CYP3A43 (cytochrome P450 family 3 subfamily A member 43)
- GPD1 (glycerol-3-phosphate dehydrogenase 1)
- SMPD1 (sphingomyelin phosphodiesterase 1)
- AKR7A3 (aldo-keto reductase family 7 member A3)
- KIF19 (kinesin family member 19)
- CISH (cytokine inducible SH2 containing protein)
- PDCL2 (phosducin like 2)
- AZU1 (azurocidin 1)
- WWP1 (WW domain containing E3 ubiquitin protein ligase 1)
- CARD6 (caspase recruitment domain family member 6)
- VAT1L (vesicle amine transport 1 like)
- ZNF607 (zinc finger protein 607)
- CYP2R1 (cytochrome P450 family 2 subfamily R member 1)
- CYP3A7 (cytochrome P450 family 3 subfamily A member 7)
- NCAN (neurocan)
- SSUH2 (ssu-2 homolog)
- LYPLAL1 (lysophospholipase like 1)
- GOLGB1 (golgin B1)
- CYP4X1 (cytochrome P450 family 4 subfamily X member 1)
- TMEM97 (transmembrane protein 97)
- PRMT7 (protein arginine methyltransferase 7)
- ZNF76 (zinc finger protein 76)
- NAGLU (N-acetyl-alpha-glucosaminidase)
- LUC7L2 (LUC7 like 2, pre-mRNA splicing factor)
- SENP1 (SUMO specific peptidase 1)
- CSKMT (citrate synthase lysine methyltransferase)
- BRIX1 (biogenesis of ribosomes BRX1)
- TPRG1 (tumor protein p63 regulated 1)
- HMSD (histocompatibility minor serpin domain containing)
- CYSTM1 (cysteine rich transmembrane module containing 1)
- GPT2 (glutamic--pyruvic transaminase 2)
- CAMK1D (calcium/calmodulin dependent protein kinase ID)
- ASB16 (ankyrin repeat and SOCS box containing 16)
- PAIP2B (poly(A) binding protein interacting protein 2B)
- ELMOD1 (ELMO domain containing 1)
- TMF1 (TATA element modulatory factor 1)
- ATG14 (autophagy related 14)
- TAF5 (TATA-box binding protein associated factor 5)
- XRN2 (5'-3' exoribonuclease 2)
